Gene set: FD-13-TF49_10uM
Species: Homo sapiens
Database: Harmonizome dataset NIBR DRUG-seq U2OS MoA Box Gene Expression Profiles
Description: Dose=10uM (Novartis)
Set type: drug perturbation
Association: gene-drug perturbation associations by differential expression of gene following drug perturbation
Measurement: gene expression by RNA-seq

Increased expression (4):
- UBA52 (ubiquitin A-52 residue ribosomal protein fusion product 1)
- HSPB1 (heat shock protein family B (small) member 1)
- PLIN5 (perilipin 5)
- RPS11 (ribosomal protein S11)

Decreased expression (6):
NFKBIL1 CHD8 TMEM259 ULK1 GPR87 JPT1
